Organism: Homo sapiens
Source: Enrichr library LINCS L1000 Chem Pert
Set type: genes differentially expressed after treatment with a drug or compound
Resource: https://clue.io/

Up-regulated or higher (43):
- ACOX1 (acyl-CoA oxidase 1)
- AP2S1 (adaptor related protein complex 2 subunit sigma 1)
- APOE (apolipoprotein E)
- APOOL (apolipoprotein O like)
- AQP1 (aquaporin 1 (Colton blood group))
- ARIH1 (ariadne RBR E3 ubiquitin protein ligase 1)
- ARL6IP1 (ARL6 interacting reticulophagy regulator 1)
- ASB6 (ankyrin repeat and SOCS box containing 6)
- ASRGL1 (asparaginase and isoaspartyl peptidase 1)
- ATXN2L (ataxin 2 like)
- AURKA (aurora kinase A)
- AVIL (advillin)
- B4GALNT1 (beta-1,4-N-acetyl-galactosaminyltransferase 1)
- BMP2K (BMP2 inducible kinase)
- BTF3P11 (basic transcription factor 3 pseudogene 11)
- C2CD5 (C2 calcium dependent domain containing 5)
- CCDC91 (coiled-coil domain containing 91)
- CDC40 (cell division cycle 40)
- CLDN7 (claudin 7)
- DDX49 (DEAD-box helicase 49)
- DGCR8 (DGCR8 microprocessor complex subunit)
- DNASE1L2 (deoxyribonuclease 1 like 2)
- EPOR (erythropoietin receptor)
- FAH (fumarylacetoacetate hydrolase)
- GDI2 (GDP dissociation inhibitor 2)
- GULP1 (GULP PTB domain containing engulfment adaptor 1)
- HAX1 (HCLS1 associated protein X-1)
- HYMAI (hydatidiform mole associated and imprinted)
- IL16 (interleukin 16)
- JMJD7 (jumonji domain containing 7)
- NOS3 (nitric oxide synthase 3)
- OR10J1 (olfactory receptor family 10 subfamily J member 1)
- PHKB (phosphorylase kinase regulatory subunit beta)
- RAD51C (RAD51 paralog C)
- SLC27A3 (solute carrier family 27 member 3)
- SYK (spleen associated tyrosine kinase)
- TCF12 (transcription factor 12)
- TMEM97 (transmembrane protein 97)
- ZNF148 (zinc finger protein 148)
- ZSCAN5A (zinc finger and SCAN domain containing 5A)
- ZSWIM1 (zinc finger SWIM-type containing 1)
- ZWILCH (zwilch kinetochore protein)
- ZWINT (ZW10 interacting kinetochore protein)

Down-regulated or lower (67):
ABHD6, ACAA2, ACKR1, ACTR5, ADAM17, ALDH7A1, ALG12, APC2, ASB1, ATP5MJ, ATP8B4, ATRX, BAD, BTN3A1, C1orf116, C1orf56, CAPRIN1, CASKIN2, CCND1, CCND2, CDC23, CENPE, CEP104, CEP85, CNOT7,
COCH, CRBN, CREB1, CROCCP3, CTSS, CUL9, DEXI, DYSF, EIF2B3, EVX1, FAM149B1, FERMT2, FOXF1, GATA2, GPATCH3, GPLD1, HROB, HSPB1, INTS3, ITGB5, NPRL2, NUP133, ODR4, P4HA2, PHGDH,
POLR1HASP, PRR5, PTPN21, RUVBL1, S100A13, SLC5A6, SZRD1, TFDP1, ZNF839, ZNF84, ZNF93, ZNHIT1, ZNRF4, ZP2, ZPBP, ZRSR2, ZSCAN12

Set: CPC002 PC3 24H-irinotecan hydrochloride trihydrate-10.0
